Organism: Homo sapiens
Source: Harmonizome dataset GEO Signatures of Differentially Expressed Genes for Gene Perturbations
Set type: gene perturbation
Association: gene-gene associations by differential expression of gene A following perturbation of gene B
Measurement: gene expression by microarray

Increased expression (210):
GPR160 KCNA3 ACOT1 GPM6B SLC28A3 TOR1AIP1 PPM1K PLCE1 AGBL3 ST6GAL1 ZNF30 CYTL1 SLC27A2 TLCD4 ASNSD1 HCN1 AP1M2 CTH RPUSD2 VGLL4 S100P LINC00917 CALB1 CD24 RASEF
SCAMP5 RTKN2 TRAPPC1 PITRM1 AMHR2 FAM184A MKNK2 GXYLT2 CYB5A PTCHD1 CLMN HMGXB4 SAMD12 CASZ1 STC2 IMPDH2 INTS2 ACSL1 AGFG2 GULP1 TMEM141 HOXB-AS3 ARID2 CRYL1 ADGRG1
SLC12A2 ZNF34 MMP7 RARRES1 KRT15 RBPJ TMIE SNORD36B CHRM4 PUF60 RETREG1 CA8 SLC2A12 GMEB1 ACSM6 DCLRE1C MUC16 ARFGEF3 CHMP7 TMEM11 BAZ1B FBXO28 GRB14 FGL1 NEU2
RNF125 GAS8-AS1 S100A14 TTLL13 MACC1 EHF SNORD63 CCL28 PRDM1 ZNF792 KRT8 PTPN22 RNU4-2 COBL FXYD3 CYFIP2 ASNS RNF133 DMPK CLDN7 GSC OPN5 PRSS12 ELF3 LOC100132099
HNRNPK CPE EML5 WDR41 PRRG4 BHLHE41 KRT10 KIAA0232 ZNF750 LY6G6F YJU2 MGP SCARNA10 KLK10 HOOK1 ARHGEF38 MIR128-1 LINC00612 TRIM66 PCDH15 RASSF9 CA2 SHC4 VSNL1 MTUS1
HDGF SUGP1 VWDE DNTT EXOC6 PICALM ZMIZ1 CDKN1C OR1L8 RAB11A EFR3B KLK7 SLC45A1 INSL6 ST14 SNAPC2 SEL1L3 SPRR2A CLDN1 SNORD1C MIR30C2 RRAGD DSC2 TTC39A CUL5
LRATD2 SPRY1 SUSD5 CXCL16 MYB GLB1L2 ID2 NDFIP2 MSL3B LAMA2 FLJ25715 TCN1 NLRP8 XAF1 GPAT3 PIP4K2B TNIK CLEC5A LOC729164 KRT16 IST1 AZGP1 SORL1 CEP78 PTCRA
DCAF4 CCDC112 PRORP ANKRD22 EPCAM CXADR ADGRL1 CAMK1 IQCC CDHR2 PBOV1 BMX LINGO2 SEMA3G SMIM15 CEACAM1 SNORD42B ANKRD54 GLS2 CFL1 CRYAB EYA1 FCRL3 TSN BMP6
RBM46 LCA10 CAND2 OXCT1 HEATR1 LINC01152 PPP1R9A NR1H4 NKAPL RNF175

Decreased expression (249):
NAV3, FBN2, IL7R, LOC100133315, GPR22, TCF7L1, CCDC80, CAP2, STK4, SLCO2A1, ABCC9, ETV1, CNOT1, UNC5D, MSRB3, CADM3, SNORA70B, RPS6KA2, FAM220A, AATF, SLC27A1, ZDHHC8BP, FN3KRP, HEMGN, CRIM1,
FOS, VIM, SNORA36A, WNT5A, LRRC58, FBLN5, FLI1, AP5B1, MMEL1, C5, OTUD5, LETMD1, PRH2, XPO1, DCN, ARHGEF17, TREX2, HCAR1, SERPINE1, DRC9, CCN1, CCBE1, INSIG2, PAK3, ALOX5AP,
AOX1, PDIA6, CNOT7, OR5M8, IL6, LGALS1, SAT1, SULF1, PDPN, DAW1, ITGA3, AHCTF1, FAM3D, ADGRG2, BRDT, CDKL2, RNF144B, DNAJC28, PYHIN1, PRPF18, OTUD7A, CDC73, CDH4, SERPINB3, TMEFF1,
S100A16, OR52H1, C3AR1, MAP1B, ANPEP, FAP, NEK11, FN1, TGFB2, LRRK2, PPM1E, RASGEF1C, NANOS3, ABLIM3, NRG1, CBX8, LOC100127951, SRGAP1, SMARCA1, MIR148A, LTBP1, RASA3, KLF7, CYP1B1, CCNF,
NECTIN3, AFM, BNIP3L, RPSAP52, ST3GAL5, TLR4, NRP1, FLJ44896, DPYD, ZEB1, TSKS, OGFOD1, DNER, DOCK11, COX11, NT5E, MAPK4, AS3MT, CPNE6, DLX4, DUSP6, EPGN, ARID5B, TMT1B, RNF17,
AKAP12, CDH6, FBXO4, TSPAN18, DKK1, TRAF5, TPTE2P6, SHARPIN, TGFBR2, TRMT10A, POPDC1, ERCC6L, UTRN, PIRT, NFKBIZ, RPH3AL, ARHGAP29, LOC100129033, ADRA1B, KIF20B, SLITRK6, SNX13, HNRNPH1, MYRFL, CAMTA2,
EREG, GFPT2, VAX2, PEX11G, PNMA8A, PNLIPRP1, SANBR, HEATR3, PLA2R1, TEX29, VAX1, LIPK, FBN1, FAM186B, NAV2, RNU5A-1, LOC100130876, PRRC2C, MAN1A1, MAP3K12, ZBED2, CERK, FXR1, NTNG2, BCL6B,
RGL1, XIRP2, TMEM115, TNFAIP3, MIRLET7A2, LIN52, N4BP2, SERPINE2, LHFPL6, FAT4, AXL, CPN2, SRGN, BCR, PDZD4, WNT11, CPLX3, ANTXR2, NINJ2, LECT2, DKK4, RTN1, TFPI, MFAP5, IGFBP7,
F2R, CRAMP1, TAS2R10, CDH11, TMEM156, EFEMP1, CAMK4, SKP2, OXT, SLC30A4, RASSF8, ETNK2, GRAMD1B, DOK6, BTF3, SHROOM2, ZMIZ2, SRPX2, RNF180, FUS, GPR119, ABCA6, MIR145, UNC45B, UBAP1,
FBXL2, SLCO1A2, OAT, DALRD3, LAPTM5, FGF4, GNAI3, MLLT11, PRKCG, DPF3, CENPC, LINC00910, KLRC4-KLRK1, LCE3E, ANKS1B, SAP30L, PRELP, TJP1, CEP19, SCARNA9, SPARC, VCAN, ELF5, AASS

Gene set: MYC_OE_GSE43730_684_human_MCF10A cells
Study: GSE43730
Link: http://www.ncbi.nlm.nih.gov/geo/query/acc.cgi?acc=GSE43730
